# A549 DIVALPROEX SODIUM 1ΜM 72H

Organism: Homo sapiens
Source: Enrichr library Sciplex Drug Perturbation Signatures 2025
Set type: genes differentially expressed after treatment with a drug or compound
Resource: https://jaspar.elixir.no/

Up-regulated or higher (500):
ABCC3, ABCC4, ABHD3, ABLIM1, ACBD6, ACVR1, ADAR, ADD1, ADIPOR2, AGFG1, AGPS, AKAP12, AKAP9, AKT3, ALCAM, ALDH3A2, ALG13, AMIGO2, ANK3, ANKRD44, ANTXR1, ANXA7, APP, AQR, ARF4,
ARHGAP12, ARHGAP26, ARHGAP5, ARHGEF28, ARID4B, ARIH1, ARL4C, ARRB1, ASXL1, ATOSA, ATP2B1, ATP6V1D, ATXN10, ATXN2, BAZ2B, BCAS3, BHLHE40, BICC1, BIRC6, BMERB1, BMP6, BMPR1B, BPTF, BRD10, C5,
CA12, CACNA1D, CACNG8, CADM2, CALCOCO2, CANX, CASK, CATSPERB, CCDC186, CCNT2, CD109, CD46, CD55, CD63, CEACAM6, CEMIP2, CEP350, CEP85L, CHGB, CLMN, CLU, CNKSR2, CNTNAP3, COBLL1, COL4A3,
COL4A5, COL4A6, COL5A2, COP1, COPB1, CP, CPEB4, CPLANE1, CPNE4, CRIM1, CRK, CST1, CSTPP1, CTCF, CTTN, CYB5B, DAPK2, DCAF5, DCAF7, DCP1A, DENND1B, DENND4A, DENND5B, DGKD, DIAPH2,
DIP2C, DIPK1A, DNAAF9, DNM3, DOCK5, DRAM1, DRC8, DSCAM, DST, DSTYK, DUSP16, DYNC1H1, DYNC1LI2, DYNC2I1, EBF1, ECE1, EDEM3, EFNA5, EGFR, EGR1, EIF2A, EIF4G3, ELMO1, ENOSF1, EPAS1,
EPS8, ERBB3, ERN1, ERO1A, ERRFI1, ESYT2, ETF1, ETNK1, EVA1C, EVI5, EWSR1, EXOC6B, FAM107B, FAM168B, FBXL2, FBXW11, FCGBP, FGA, FGB, FHIT, FILIP1, FMN1, FMNL2, FN1, FNBP4,
FNDC3A, FNDC3B, FOSL1, FOXJ3, FXN, FYCO1, GAB2, GALNT1, GALNT15, GAREM1, GCC2, GCNT2, GDF15, GEN1, GNE, GNPTAB, GOLGB1, GOLM1, GOSR1, GPCPD1, GPHN, GRAMD1A, GRAMD1B, GSE1, GSR,
GULP1, HDAC8, HECW1, HIBADH, HIF1A, HIPK2, HNRNPC, HS2ST1, HUWE1, IBTK, IGF2BP2, IGFBP3, IGFBP4, IGSF1, IL6ST, IMMP2L, INO80, IP6K1, IRAK2, ITCH, ITGA3, ITGAV, ITGB5, ITM2C, ITPR2,
ITSN2, JMJD1C, KANK1, KATNIP, KCTD20, KDELR1, KDM3B, KHDC4, KIAA0232, KIAA0319, KIAA1549, KIDINS220, KIFAP3, KLF5, KLF6, KLHL24, KMT2C, KMT5B, KPNA1, KRIT1, KYNU, LARGE1, LARS2, LASP1, LCOR,
LDLRAD4, LGR4, LHFPL2, LINGO2, LMCD1, LNX1, LPGAT1, LPP, LRBA, LRMDA, LRP10, LRP6, LRPPRC, LTAP1, LTBR, MACF1, MACROD2, MAGED1, MAML3, MAN1A2, MAP1B, MAP3K2, MAP3K4, MAP4, MAP4K3,
MAPK6, MAPK8, MCU, MDFIC, MDM2, MECP2, MED13, METTL15, METTL16, MINDY2, MKLN1, MLPH, MON2, MPZL1, MTCL1, MTHFD1L, MTUS1, MUC5B, MYLK, MYO1D, MYO9A, NAMPT, NBEA, NCOA3, NDFIP1,
NECTIN2, NECTIN3, NEDD4, NEDD9, NEK9, NF1, NFAT5, NFE2L2, NHS, NKTR, NOSTRIN, NPEPPS, NR1D2, NR4A1, NR4A2, NRAS, NRG1, NRP1, NT5DC1, NTN4, NUMB, OGA, OPA3, OPHN1, P3H2,
PAIP2, PAPPA, PAPSS2, PAQR5, PARM1, PCDH9, PCED1B, PCLO, PDE1C, PDE7A, PDE8A, PDS5A, PFKFB3, PGM2L1, PGRMC2, PHACTR4, PHF14, PHF21A, PHGDH, PHLDB2, PHYKPL, PIAS1, PITPNA, PLA2G4A, PLCB1,
PLCB4, PLD5, PLEKHB2, PLEKHH2, PMEPA1, PNISR, PNKD, POF1B, PON2, PPARA, PPP1CB, PPP1R13B, PRKCA, PRKN, PSD3, PSEN1, PSME4, PTGR1, PTGS2, PTK2, PTPN12, PTPRJ, PTPRK, PTPRM, PUM2,
RAB1A, RAB2B, RABGAP1L, RABGEF1, RALGAPA1, RALGPS2, RAP1GAP2, RBBP6, RBM33, RBM39, RBM6, RBMS2, RC3H2, RELB, RHOBTB1, RHPN2, RICTOR, RIOK3, RNF115, RNF13, RNF130, RNF145, RNF19A, ROCK2, RORA,
RPL13A, RPS5, RSF1, RUFY2, SAMD4A, SAMD8, SBF2, SCFD1, SCN9A, SEC23A, SEC31A, SEC63, SEMA3C, SENP6, SEPTIN6, SERPINB6, SESTD1, SH3RF1, SHLD1, SIPA1L1, SKIL, SLC12A2, SLC22A3, SLC23A1, SLC25A21,
SLC2A13, SLC35F3, SLC35F5, SLC38A1, SLC38A2, SLC4A7, SLC7A1, SLC7A11, SLC9A2, SLIT3, SMAD2, SMG6, SMOC1, SMURF1, SNTB1, SNX13, SOS2, SPAG9, SPATA6L, SPIRE1, SPPL2A, SQSTM1, SRSF11, ST3GAL1, STAMBPL1,
STK39, STRN3, STT3B, SUGP2, SUMF1, SYNRG, SYT1, TACC1, TANC2, TAOK1, TASP1, TBC1D4, TBC1D8, TCAF1, TCF12, TCF7L2, TFPI, THSD4, THSD7A, TM4SF1, TM9SF3, TM9SF4, TMC5, TMEM117, TMEM131,
TMEM165, TMEM263, TMOD3, TMPRSS4, TNFRSF10B, TNFSF15, TNKS, TRAPPC9, TRIM66, TRIO, TSPAN14, TSPAN3, TTC17, TTC28, UACA, UBE2H, UBE3A, UBR3, UGDH, UNC93B1, USP25, USP3, USP34, USP47, USP53,
UTRN, VGLL4, VMP1, VPS53, VPS54, WAC, WDFY1, WDR35, WDR36, WSB1, XIAP, XRN2, YLPM1, YTHDF2, YWHAE, YWHAZ, ZBTB20, ZCCHC10, ZFHX3, ZMYM2, ZMYM5, ZNF638, ZSWIM5, ZSWIM6, ZZEF1

Down-regulated or lower (499):
ABCC1, ABR, ABTB3, ACACA, ACTG1, ACTN1, ACTN4, ADCY8, AGAP1, AGPAT5, AGR2, AHCYL1, AHNAK2, AKAP10, AKAP13, AKR1B10, AKR1C1, AKR1C3, ALDH1A1, ALDH3A1, ANAPC1, ANLN, ANP32A, ANXA1, ANXA2,
ANXA4, AOPEP, APPL2, APRT, ARFGEF2, ARHGAP11B, ARHGAP24, ARHGEF2, ARMH3, ASAP1, ASCC1, ASCC2, ASPH, ATAD5, ATG7, ATP5F1B, ATP6V0E1, ATRAID, ATXN7L1, AURKA, B4GALT5, BAZ1A, BCAP31, BMPR1A, BOD1L1,
BRCA1, BRD3, BRIP1, BSG, BTAF1, CACNA2D1, CALM1, CALR, CAMKMT, CAPNS1, CAVIN1, CCND1, CCND3, CCNI, CD151, CDC42EP4, CDCA5, CDKAL1, CDYL, CELSR1, CENPA, CENPB, CENPF, CENPK, CENPP,
CERS6, CHD9, CHORDC1, CHST11, CKAP5, CLPTM1, CLTC, CMSS1, CNOT4, CNTN1, COG4, COMMD1, COX6A1, COX8A, CSGALNACT1, CSTF3, CTBP2, CTNNB1, CTSD, CUL1, CYBA, CYP24A1, DCLK2, DDRGK1, DDX56,
DHFR, DHX15, DIAPH1, DIAPH3, DLG1, DNA2, DNAJC5, DNM1, DNMT1, DOCK1, DPY19L1, DTL, DYNLRB1, ECPAS, ECT2, EDN1, EEF2, EIF4B, EIF4G1, EIF5AL1, EIF5B, ELOVL6, ENO1, EPB41, EPN2,
EPS15, ERBIN, ERC2, EREG, ETFB, EXO1, EYA3, EYA4, FADS2, FANCA, FANCD2, FBL, FBXO17, FCHSD2, FDFT1, FDPS, FGD6, FGFR1, FLNA, FLNB, FLOT2, FRAS1, FTH1, FTL, G3BP2,
GALNT10, GAPDH, GART, GCLC, GFOD1, GLRX3, GPATCH8, GPC6, GPR107, GPR135, GPRC5A, GPS2, GPX2, GRB10, GRB2, GTF2IRD1, GTSE1, H1-3, HADHA, HDAC4, HDGF, HDLBP, HEATR1, HELLS, HELZ,
HMGA2, HNF1A, HNRNPR, HNRNPU, HNRNPUL1, HP1BP3, HSD17B12, HSP90AA1, HSP90B1, HSPB1, HSPBAP1, HSPBP1, ICE2, IGF2BP3, IKBKB, IMMT, INPP4A, INPP4B, IPO7, IQGAP1, IQGAP2, IRAK1BP1, ITFG2, JARID2, JPT1,
KCMF1, KDM2A, KDM6A, KIAA1958, KIF14, KIF18B, KIF21A, KIFC3, KLHDC4, KMT2A, KMT2E, KNOP1, KNTC1, KRT18, KRT19, KRT7, KRT8, KRT81, LARP1, LDHB, LMNA, LMNB1, LPCAT3, LRIF1, LRP11,
LRP1B, LRP5, LRRFIP2, MACROD1, MAN2C1, MAP3K3, MAP7, MAPKAPK5, MARK3, MCM4, MCM8, MED13L, MED27, MEGF9, MEIS2, MEIS3, MGAT5, MGST1, MIA2, MINK1, MKI67, MKKS, MLLT3, MMS22L, MORC4,
MPG, MROH1, MRPL13, MRPL30, MRPS34, MSI2, MUC5AC, MUSK, MYO1E, MYOF, MZT2A, NAP1L1, NCAPD2, NCAPG2, NDRG3, NFIA, NOC2L, NOLC1, NOP56, NOTCH3, NQO1, NR6A1, NRCAM, NSMCE1, NT5C3A,
NTAQ1, NTMT1, NUCKS1, NUP107, NUP155, NUP62, OLA1, OSBPL10, P4HB, PA2G4, PAPOLA, PARD3, PARN, PBX1, PBX3, PCSK5, PDE10A, PDE3A, PDE4B, PDE4D, PEAK1, PECR, PELP1, PFN1, PHB1,
PHF12, PHPT1, PKM, PKP4, PLEC, PM20D1, POLA1, POLDIP2, POLK, POLR1A, POLR2L, POTEF, PPCDC, PPDPF, PPIB, PPM1G, PPP2R2D, PPP3CA, PRAG1, PRDX1, PRKDC, PRPF8, PRR11, PSMB7, PTMS,
PTPRF, PTPRG, PYGB, QSER1, R3HDM2, RAB10, RAD51B, RASAL2, RBL1, RBM47, RECQL, REPS1, RERE, REV3L, RNASE12, RNASE3, RNF149, RNF213, RPH3AL, RPL10A, RPL11, RPL12, RPL18, RPL19, RPL27A,
RPL28, RPL3, RPL32, RPL35A, RPL37A, RPL39, RPL7A, RPL8, RPLP1, RPLP2, RPN2, RPS11, RPS16, RPS17, RPS2, RPS21, RPS29, RPS3, RRP12, RSL1D1, RSU1, RTTN, S100A10, S100A4, S100A6,
S100PBP, SAE1, SAFB2, SAP30BP, SCAF1, SCD, SCMH1, SDC1, SEC11A, SEC62, SELENOI, SEMA4B, SEPTIN9, SERBP1, SERPINE1, SF3B2, SFMBT1, SFTPA2, SGMS1, SHQ1, SIK3, SIPA1L3, SLC22A23, SLC27A2, SLC35D1,
SLC35D2, SLC38A10, SLC39A11, SLC7A5, SLF2, SMAD3, SMARCC2, SMC1A, SMC5, SMIM14, SMURF2, SMYD3, SNRPA, SNRPB, SNX8, SOCS6, SPATS2L, SPECC1, SPIDR, SPINT2, SPTBN1, SRBD1, SRSF10, SSH2, ST3GAL2,
STARD7, STIL, STIP1, STRN, SUMO1, SYMPK, TAB2, TAC4, TAGLN2, TASOR2, TEAD1, TGOLN2, TIMELESS, TIMM23, TKT, TLN2, TMBIM6, TMEM230, TMPO, TNRC18, TOP2A, TPI1, TPM4, TPT1, TRAM1,
TRIM56, TRMT61B, TTC7A, TUBB4B, TXNRD1, UBALD1, UBB, UBE2E2, UBE3C, UBL4A, UBTF, UGGT1, UGGT2, UIMC1, URI1, USP37, USP48, USP6NL, USP9X, UVRAG, VAPA, VAPB, VCL, VDAC2, VIM,
VKORC1L1, VPS41, VPS72, VTI1A, WNK1, WWC1, WWOX, WWTR1, XPO1, XRCC5, YAP1, YWHAB, ZBTB38, ZC3H3, ZC3HAV1, ZMPSTE24, ZMYM4, ZMYND8, ZNF169, ZNF2, ZNF331, ZNF532, ZNF609, ZNF652
